tetryzoline-2507
Homo sapiens, Harmonizome dataset CMAP Signatures of Differentially Expressed Genes for Small Molecules

Set type: small molecule perturbation
Association: gene-small molecule associations by differential expression of gene following small molecule perturbation
Measurement: gene expression by microarray

Increased expression (99):
ABCA1, ACAN, ALDH6A1, ANK1, APBA1, AREG, ARL4C, AURKA, AXL, B9D2, BCAS3, BIN1, BTF3P11, CASP10, CCL22, CCSER2, CD38, CD86, CHAT, CHN2, CREM, CRMP1, CSRP2, CYP4F8, DCN,
DIAPH2, DNAH17, DOCK4, DUSP4, DYRK1B, F11R, FADS3, FAM110B, FBP1, FOXO1, FTH1, FTH1P5, GABARAPL1, GNG11, GPR183, GPX3, HLA-DMA, HLA-DRA, IDS, IL10RA, IL1B, IZUMO4, KCNC1, KCNK12, KYNU,
LAD1, MANSC1, MAPK7, MAPK8IP3, MCAM, MEF2C, MFAP5, MLN, MTCP1, MX2, MXD4, NDOR1, NIPAL3, NPC1, NR4A2, NTN1, PAFAH2, PBXIP1, PCNX2, PDE4B, PDE4D, PHF20L1, PLSCR1, PNOC, PRB3,
PRELP, PRF1, PSG1, PTPN3, ROCK2, SAT1, SDC2, SEC14L1, SEL1L3, SH3TC1, SIPA1L1, SKIL, SLC23A2, SLCO1B3, SPTBN5, TAT, THBS1, TIMP1, TK2, TREM2, TYMP, YWHAH-AS1, ZMYND8, ZZEF1

Decreased expression (100):
- CUEDC2 (CUE domain containing 2)
- PFKM (phosphofructokinase, muscle)
- METTL1 (methyltransferase 1, tRNA methylguanosine)
- CHAC1 (ChaC glutathione specific gamma-glutamylcyclotransferase 1)
- CAD (carbamoyl-phosphate synthetase 2, aspartate transcarbamylase, and dihydroorotase)
- NAT10 (N-acetyltransferase 10)
- STEEP1 (STING1 ER exit protein 1)
- NOL6 (nucleolar protein 6)
- SLC29A2 (solute carrier family 29 member 2)
- GRWD1 (glutamate rich WD repeat containing 1)
- TRPM2 (transient receptor potential cation channel subfamily M member 2)
- EXOSC5 (exosome component 5)
- WDR3 (WD repeat domain 3)
- MYBBP1A (MYB binding protein 1a)
- SLC39A14 (solute carrier family 39 member 14)
- GBF1 (golgi brefeldin A resistant guanine nucleotide exchange factor 1)
- PFAS (phosphoribosylformylglycinamidine synthase)
- PCOLCE2 (procollagen C-endopeptidase enhancer 2)
- MRTO4 (MRT4 homolog, ribosome maturation factor)
- PTGER2 (prostaglandin E receptor 2)
- PPAN (peter pan homolog)
- FLT3 (fms related receptor tyrosine kinase 3)
- STEAP3 (STEAP3 metalloreductase)
- TSPAN32 (tetraspanin 32)
- ENAH (ENAH actin regulator)
- BATF3 (basic leucine zipper ATF-like transcription factor 3)
- THEM6 (thioesterase superfamily member 6)
- URB2 (URB2 ribosome biogenesis homolog)
- MAGED1 (MAGE family member D1)
- ADAM23 (ADAM metallopeptidase domain 23)
- AHSA1 (activator of HSP90 ATPase activity 1)
- PRMT3 (protein arginine methyltransferase 3)
- TMEM177 (transmembrane protein 177)
- NECAB3 (N-terminal EF-hand calcium binding protein 3)
- RUVBL1 (RuvB like AAA ATPase 1)
- FAM86B1 (family with sequence similarity 86 member B1 (gene/pseudogene))
- CCDC86 (coiled-coil domain containing 86)
- PRDM13 (PR/SET domain 13)
- IRF8 (interferon regulatory factor 8)
- RPL23AP7 (ribosomal protein L23a pseudogene 7)
- LAS1L (LAS1 like ribosome biogenesis factor)
- ISOC1 (isochorismatase domain containing 1)
- TERT (telomerase reverse transcriptase)
- QTRT1 (queuine tRNA-ribosyltransferase catalytic subunit 1)
- EIF4EBP1 (eukaryotic translation initiation factor 4E binding protein 1)
- KLF2 (KLF transcription factor 2)
- DOLK (dolichol kinase)
- TCTA (T cell leukemia translocation altered)
- METTL8 (methyltransferase 8, tRNA N3-cytidine)
- SMYD5 (SMYD family member 5)
- ENDOG (endonuclease G)
- UTP20 (UTP20 small subunit processome component)
- LAMP5 (lysosome associated membrane protein 5)
- CCZ1B (CCZ1B vacuolar protein trafficking and biogenesis associated)
- CHST12 (carbohydrate sulfotransferase 12)
- SPRYD7 (SPRY domain containing 7)
- HSPBP1 (HSPA (Hsp70) binding protein 1)
- MMP9 (matrix metallopeptidase 9)
- REXO2 (RNA exonuclease 2)
- UNC93B1 (unc-93B1 regulator of TLR signaling)
- NDUFAF4 (NADH:ubiquinone oxidoreductase complex assembly factor 4)
- DDX10 (DEAD-box helicase 10)
- PUS1 (pseudouridine synthase 1)
- ZDHHC14 (zDHHC palmitoyltransferase 14)
- ANKFY1 (ankyrin repeat and FYVE domain containing 1)
- PSAT1 (phosphoserine aminotransferase 1)
- ASB13 (ankyrin repeat and SOCS box containing 13)
- CA2 (carbonic anhydrase 2)
- SEMA3G (semaphorin 3G)
- CBS (cystathionine beta-synthase)
- NOP2 (NOP2 nucleolar protein)
- SLC39A4 (solute carrier family 39 member 4)
- UNC13B (unc-13 homolog B)
- PDZD7 (PDZ domain containing 7)
- RRP9 (ribosomal RNA processing 9, U3 small nucleolar RNA binding protein)
- LIN7A (lin-7 cell polarity scaffold A)
- PUS7 (pseudouridine synthase 7)
- GPD1L (glycerol-3-phosphate dehydrogenase 1 like)
- SLC5A6 (solute carrier family 5 member 6)
- PSTPIP2 (proline-serine-threonine phosphatase interacting protein 2)
- TEC (tec protein tyrosine kinase)
- DNAJC12 (DnaJ heat shock protein family (Hsp40) member C12)
- TET3 (tet methylcytosine dioxygenase 3)
- NOC4L (nucleolar complex associated 4 homolog)
- CTSG (cathepsin G)
- PDCD11 (programmed cell death 11)
- RPUSD2 (RNA pseudouridine synthase domain containing 2)
- CLUH (CLUH binding protein of NUMT mRNA)
- MRM1 (mitochondrial rRNA methyltransferase 1)
- MRPL4 (mitochondrial ribosomal protein L4)
- ERCC2 (ERCC excision repair 2, TFIIH core complex helicase subunit)
- NIP7 (nucleolar pre-rRNA processing protein NIP7)
- VILL (villin like)
- NOC3L (NOC3 like DNA replication regulator)
- SIGMAR1 (sigma receptor chaperone 1)
- CHML (CHM like Rab escort protein)
- SCRIB (scribble planar cell polarity protein)
- EEF2KMT (eukaryotic elongation factor 2 lysine methyltransferase)
- RSAD1 (radical S-adenosyl methionine domain containing 1)
- SLC15A3 (solute carrier family 15 member 3)
